# CPC006 SW480 6H-BRD-K43620258-80.0

Organism: Homo sapiens
Source: Enrichr library LINCS L1000 Chem Pert
Set type: genes differentially expressed after treatment with a drug or compound
Resource: https://clue.io/

Up-regulated or higher (90):
- ADAMTS7 (ADAM metallopeptidase with thrombospondin type 1 motif 7)
- ADAMTS8 (ADAM metallopeptidase with thrombospondin type 1 motif 8)
- ADH5 (alcohol dehydrogenase 5 (class III), chi polypeptide)
- ADRA1A (adrenoceptor alpha 1A)
- AFF1 (ALF transcription elongation factor 1)
- APMAP (adipocyte plasma membrane associated protein)
- ARID4B (AT-rich interaction domain 4B)
- BIRC3 (baculoviral IAP repeat containing 3)
- C11orf71 (chromosome 11 open reading frame 71)
- CA14 (carbonic anhydrase 14)
- CALU (calumenin)
- CASP1 (caspase 1)
- CCDC59 (coiled-coil domain containing 59)
- CCDC92 (coiled-coil domain containing 92)
- CCL18 (C-C motif chemokine ligand 18)
- CCL25 (C-C motif chemokine ligand 25)
- CD44 (CD44 molecule (IN blood group))
- CDC14B (cell division cycle 14B)
- CEBPZ (CCAAT enhancer binding protein zeta)
- CHD8 (chromodomain helicase DNA binding protein 8)
- CHKB (choline kinase beta)
- CLTA (clathrin light chain A)
- COL10A1 (collagen type X alpha 1 chain)
- DMWD (DM1 locus, WD repeat containing)
- DNM1L (dynamin 1L)
- DNMT1 (DNA methyltransferase 1)
- DPF2 (double PHD fingers 2)
- DPT (dermatopontin)
- DSG2 (desmoglein 2)
- EDA (ectodysplasin A)
- ENPP1 (ectonucleotide pyrophosphatase/phosphodiesterase 1)
- EPS15 (epidermal growth factor receptor pathway substrate 15)
- ESR1 (estrogen receptor 1)
- ETF1 (eukaryotic translation termination factor 1)
- FAM234B (family with sequence similarity 234 member B)
- FOXC2 (forkhead box C2)
- HLA-DRA (major histocompatibility complex, class II, DR alpha)
- HNRNPA3 (heterogeneous nuclear ribonucleoprotein A3)
- HOMER2 (homer scaffold protein 2)
- HSPG2 (heparan sulfate proteoglycan 2)
- HSPH1 (heat shock protein family H (Hsp110) member 1)
- HUS1 (HUS1 checkpoint clamp component)
- ID3 (inhibitor of DNA binding 3)
- ID4 (inhibitor of DNA binding 4)
- IFT81 (intraflagellar transport 81)
- IGF1R (insulin like growth factor 1 receptor)
- IGF2R (insulin like growth factor 2 receptor)
- IGFALS (insulin like growth factor binding protein acid labile subunit)
- IGFBP1 (insulin like growth factor binding protein 1)
- IGFBP2 (insulin like growth factor binding protein 2)
- IL16 (interleukin 16)
- IL22RA1 (interleukin 22 receptor subunit alpha 1)
- INHBE (inhibin subunit beta E)
- INPP5B (inositol polyphosphate-5-phosphatase B)
- ITPR1 (inositol 1,4,5-trisphosphate receptor type 1)
- KIF18B (kinesin family member 18B)
- KLHL9 (kelch like family member 9)
- KRT31 (keratin 31)
- L1CAM (L1 cell adhesion molecule)
- LAP3 (leucine aminopeptidase 3)
- MELK (maternal embryonic leucine zipper kinase)
- MYCBP2 (MYC binding protein 2)
- NOTCH1 (notch receptor 1)
- NPEPL1 (aminopeptidase like 1)
- NPHP4 (nephrocystin 4)
- NRP1 (neuropilin 1)
- NRXN2 (neurexin 2)
- NTRK2 (neurotrophic receptor tyrosine kinase 2)
- NUDT21 (nudix hydrolase 21)
- OLFML2B (olfactomedin like 2B)
- PIP4K2A (phosphatidylinositol-5-phosphate 4-kinase type 2 alpha)
- PPP2R3A (protein phosphatase 2 regulatory subunit B''alpha)
- PRCP (prolylcarboxypeptidase)
- RADX (RPA1 related single stranded DNA binding protein, X-linked)
- RB1 (RB transcriptional corepressor 1)
- REEP4 (receptor accessory protein 4)
- REEP5 (receptor accessory protein 5)
- RPA1 (replication protein A1)
- RRAGA (Ras related GTP binding A)
- RREB1 (ras responsive element binding protein 1)
- RTN3 (reticulon 3)
- SMYD3 (SET and MYND domain containing 3)
- SYNRG (synergin gamma)
- TBX2 (T-box transcription factor 2)
- TCF3 (transcription factor 3)
- TJAP1 (tight junction associated protein 1)
- TM4SF1 (transmembrane 4 L six family member 1)
- UTP14A (UTP14A small subunit processome component)
- WFDC8 (WAP four-disulfide core domain 8)
- ZNF586 (zinc finger protein 586)

Down-regulated or lower (37):
ADPRH, AGL, AK2, APBB2, APOC4, ARHGAP25, ATAT1, ATP6V0E1, BABAM2, BCAT1, BMP2K, BRCA2, C2orf72, CD3G, CD4, COL8A1, DEPDC5, DHRS2, DIAPH1, DICER1, EPHA3, FAM149A, FH, FPR3, GATA2,
GNG11, HNRNPH2, HNRNPH3, IGF2BP2, KDELR2, NIPSNAP1, NTRK2, PSMC6, PUM2, VCAN, ZNF862, ZSCAN5A
